Slfn5 786-0 knockdown GSE64399
Homo sapiens, Enrichr library RNA-Seq Disease Gene and Drug Signatures from GEO

Study: GSE64399
Set type: genes differentially expressed between conditions of a GEO RNA-seq study
Resource: http://www.ncbi.nlm.nih.gov/geo/

Up-regulated or higher (497):
ACADVL ACO2 ADAM15 ADAMTS9 ADGRE5 ADGRG1 ADM AFDN AFG3L2 AGRN AHNAK2 ALDH1A1 AMDHD2 AMOTL1 ANAPC16 ANKRD52 ANXA1 ANXA4 ANXA6 ANXA7 AP000769 AP2B1 AP3D1 APEH APOL1
APOL2 ARAP1 ARHGAP21 ARHGEF6 ARL4C ARL6IP1 ARMC9 ARRDC3 ASPH ASPM ATF2 ATG13 ATL3 ATM ATP6V1F ATPSCKMT ATXN7L3B B2M BAIAP2L1 BCL2L13 BCL7B BCR BECN1 BET1 BICD2
BLTP1 BMS1 BRD7 BRINP1 BRK1 BTG1 C6orf120 C6orf62 C9orf78 CA12 CA2 CALR CAPG CARD10 CASK CAV1 CBX6 CD109 CD164 CD24 CD63 CD99L2 CDC50A CDH6 CDK16
CDK6 CDKN1A CENPF CH507-42P11 CHMP3 CHPF2 CLCN7 CLDN4 CLIP1 CLIP2 CLSTN1 CNOT12 COBLL1 COG4 COL4A1 COL4A2 COL6A1 COL6A2 COL7A1 COPE COPG1 COXFA4L3 CP CPD CREB3L2
CTB-50L17 CTNNBIP1 CTSA CTSB CTSD CTTN CYBA CYTH2 DAPK1 DCAF6 DCBLD2 DCDC2 DCP2 DCTN1 DDIT4 DDX60L DENND5A DENR DIAPH1 DLG5 DNAJB12 DNAJC10 DOCK1 DPP4 DST
DUSP3 DYNC2I2 ECE1 ECI1 EEF1A2 EFNA5 EGLN3 EIF3F EIF4EBP2 ELOA ENPEP ENSA EPDR1 EPN1 EREG ERLIN1 ERLIN2 ERO1A ERRFI1 ESYT2 EVC EXOC4 EXOC5 EXOC7 F11R
FAM114A1 FAM199X FAM32A FAM3C FBXW5 FGF23 FGFRL1 FKBP10 FLII FN1 FNBP1L FTH1 FTL FXYD2 G3BP2 GABARAPL1 GAL3ST1 GALNT10 GANAB GBA1 GBP3 GCC1 GDF15 GDI1 GLE1
GNA11 GNAI2 GNG11 GNPDA1 GOLGA2 GOLGA3 GPAA1 GPBP1L1 GPSM2 GRN GTF2IP4 GTF3A GTPBP2 H1-10 H3-3A HABP4 HDAC1 HDGF HDLBP HIP1R HLA-A HMG20B HMGN2 HMGXB3 HNRNPH2
HNRNPM HOXA9 HPCAL1 HS2ST1 HSDL2 HTRA1 HTT IBTK ICMT IDH2 IER3IP1 IGF2R IGFBP7 ILRUN INCENP IQCE IQGAP1 ITGA3 ITGB8 ITM2B ITPR3 JCAD KCNJ2 KCNS3 KDM2A
KHNYN KIAA0319L KIAA1217 KIAA1671 KIF1C KIF3C KLHDC10 KLHDC3 KMT2C KRT19 LAMA3 LGMN LMNA LMNB2 LONP1 LOXL2 LPCAT1 LRATD2 LRPAP1 LYPD1 MACF1 MAF MAF1 MAN1B1 MAP3K9
MAP4K4 MAPK6 MAPK8IP3 MAPKAPK3 MARCKS MARVELD1 MAZ MBP MEGF6 MEX3D MFSD12 MGAT4B MGLL MICAL2 MKLN1 MKNK2 MLEC MLLT6 MMP1 MMP14 MMP24 MRAS MRFAP1 MTCL2 MTSS1
MTSS2 MVP MXD4 MYH10 MYH9 MYO1C MYO9B NACC1 NACC2 NARF NBL1 NCSTN NDRG1 NDUFS2 NEK6 NELFB NFE2L1 NHSL3 NIBAN1 NIPSNAP1 NOLC1 NPM1P40 NR3C1 NRAS NRIP1
NT5E NUDC NUDCD3 NUDT3 NUMA1 OCIAD2 OGA OGFR OGFRL1 ORAI3 OSBPL5 P4HB PABPC4 PAFAH1B2 PAG1 PAN2 PARP4 PATJ PBXIP1 PCNX3 PDP1 PERP PFKFB3 PFKL PGAP6
PHACTR2 PHF3 PHLDA1 PIGQ PITHD1 PKIA PKN1 PLCG2 PLD3 PLEC PLEKHA1 PLEKHA6 PLEKHB2 PLEKHM2 PLIN2 PMEPA1 PNPLA6 PNRC2 POLR2D POMGNT1 PPIP5K2 PPM1H PPP1CB PPP1R14B PPP1R9B
PPP6R2 PRDX4 PREX2 PRKAR2A PRRG3 PSAP PSMC3 PTK2 PTPN11 PTPRB QPRT RAB11FIP3 RAB3GAP1 RABL6 RAC1 RAD23A RASA3 RBCK1 RBM15B RBM47 RCC1L RETREG2 RETSAT RHOF RIT1
RP11-325O24 RPL11 RPS6KA3 RRBP1 RXRA SDC1 SDCBP SEC14L6 SEL1L3 SEMA4B SEMA6A SEMA7A SERF2 SERINC2 SERPINA1 SERPINB6 SETD7 SF3B2 SH3PXD2B SHB SINHCAFP3 SIPA1L2 SLC26A2 SLC2A1 SLC39A7
SLC39A9 SLC6A8 SLC9D1 SLCO4A1 SMARCA4 SMARCC1 SMARCE1 SMC1A SMIM14 SND1 SNTB1 SOD2 SPAG9 SPP1 SPTAN1 SPTBN1 SQSTM1 ST13 STAT3 STAT6 STX12 SUMF2 SVIL SYNPO SYT13
SZRD1 TASOR TAX1BP3 TBC1D10B TBC1D16 TBC1D2 TBC1D9 TBC1D9B TCF3 TFPI TFPI2 TGFA TGFBI TGM2 TIMP2 TINAG TLE5 TM4SF1 TMED9 TMEM141 TMEM59 TMSB10 TMSB4X TNIP1 TNPO3
TOMM22 TOMM34 TOR4A TP53BP2 TPD52L1 TPM4 TRAF7 TRIB3 TRIOBP TTC3 TUBA1C TUBA4A TUBB3 TXLNA UBE3A UGT1A6 UNC45A USP5 VAC14 VAT1 VEGFA VGLL4 VMA21 VOPP1 VPS25
VPS4A WIPI2 WWC1 WWP2 YAP1 YIPF2 YIPF3 ZBTB38 ZBTB4 ZDHHC12 ZDHHC16 ZDHHC7 ZHX2 ZKSCAN1 ZNF121 ZNF302 ZNF33A ZNF33B ZNF395 ZNF426 ZNF608 ZNF664

Down-regulated or lower (497):
ACAT2 ACLY ACSL3 ACTG1 ACTN1 ACTN4 ACTR3 ADAM9 ADAMTS1 AHNAK AK2 AK4 AKR1B1 ALPK2 ALYREF AMOTL2 ANKRD1 ANLN ANXA2 AP1S1 AP2M1 ARF1 ARPC2 ARPP19 ATAD2
ATP13A3 ATP1A1 ATP5F1A ATP5F1B AXL B4GALT1 BCAT1 BCDIN3D BIRC3 BLTP3A BRD2 BRIX1 BTBD9 BZW1 C1QBP CACYBP CALD1 CALM2 CALU CANX CAP1 CAPRIN1 CAPZA1 CBX3 CCND1
CCT2 CCT3 CCT4 CCT5 CCT6A CCT7 CCT8 CD47 CDC20 CDC42 CDH2 CFL1 CHCHD2 CKAP5 CLIC1 CLPTM1L CLTC CNBP CNN2 CNN3 COL6A3 COLGALT1 CRIM1 CRKL CSDE1
CSF1 CSNK2A1 CTNNA1 CTNNB1 CYC1 CYP51A1 CYRIB DCAF13 DCUN1D3 DDB1 DDX21 DDX3X DDX3Y DDX5 DEK DHCR24 DHX15 DHX9 DNAJB6 DPYSL3 DR1 ECPAS EEF1A1 EEF1B2 EEF1G
EEF2 EFR3B EGFR EIF2S2 EIF2S3 EIF3C EIF3D EIF3E EIF3H EIF3I EIF3M EIF4A1 EIF4A2 EIF4G1 EIF4G2 EIF4H EIF5 EIF5A EIF6 ENO1 EPHA2 EPRS1 EZR FADS2 FAM91A1
FASN FLG FLNA FLNB FLNC FSTL1 FZD6 GADD45A GAPDH GART GDI2 GET3 GFRA1 GLO1 GLS GLUD1 GNG12 GOLM1 GPI GPR85 GRSF1 H1-2 H1-5 H2AC11 H2AC12
H2AC18 H2AC19 H2AC20 H2AZ1 H2BC11 H3-3B H3C13 H3C14 H3C15 H3C2 H4C14 H4C15 H4C8 HINT1 HK1 HMGB1 HMGCS1 HNRNPA1 HNRNPA2B1 HNRNPC HNRNPF HNRNPH1 HNRNPK HNRNPL HNRNPR
HNRNPU HSP90AB1 HSP90B1 HSPA1B HSPA4 HSPA8 HSPA9 HSPD1 IARS1 ICAM1 IDH1 IDI1 IL32 IL6ST ILF2 IMPDH1 IPO5 KDM1A KIF5B KIRREL1 KPNA2 KPNB1 LAMC1 LAPTM4B LASP1
LCMT2 LDHA LDHB LFNG LGALS1 LIF LMAN1 LRRC59 MALT1 MAPK9 MATR3 MCM4 MCM7 MET MIF MOB1A MORF4L2 MRPL3 MRTO4 MSMO1 MT1E MTA2 MTDH MTHFD2 MTPN
MYL12A MYL12B MYL6 MYO1B NAA15 NAA50 NACA NAP1L1 NCEH1 NCKAP1 NDST1 NIBAN2 NIPA2 NME2 NNMT NOP56 NOTCH2 NPM1 NSUN2 NUCKS1 NUCLEOLIN NUDCD1 NUDT21 NUP155 NUP205
ODC1 PA2G4 PAICS PALM2AKAP2 PCNX2 PDGFA PDIA4 PDIA6 PEBP1 PEG10 PFKP PFN1 PGAM1 PGAM5 PGD PGK1 PHB1 PHB2 PIEZO1 PIP5K1A PKM PLK2 PLLP POLR2B POR
PPA1 PPIA PPIF PPM1G PPM1N PPP2CA PRC1 PRDX1 PRELID1 PRKDC PRMT1 PRPF40A PSMA7 PSMB2 PSMB7 PSMC2 PSMD1 PSMD2 PSMD3 PTBP3 PTCH2 PTDSS1 PTP4A2 PTTG1IP PUF60
RACK1 RAD23B RAI14 RAN RANBP1 RARS1 RBM39 RBMS1 RBMX RCC2 RCN1 RHEB RNASEH2B RP1-34B20 RPL10 RPL10A RPL12 RPL13 RPL13A RPL14 RPL15 RPL17 RPL18 RPL18A RPL19
RPL21 RPL23 RPL24 RPL26 RPL27 RPL27A RPL29 RPL3 RPL30 RPL31 RPL32 RPL35 RPL35A RPL36 RPL37 RPL37A RPL38 RPL4 RPL41 RPL5 RPL6 RPL7 RPL7A RPL8 RPL9
RPL9P8 RPLP0 RPLP2 RPN1 RPS10 RPS11 RPS12 RPS13 RPS14 RPS15A RPS17 RPS18 RPS19 RPS2 RPS20 RPS23 RPS24 RPS25 RPS27A RPS2P5 RPS3 RPS3A RPS4X RPS4Y1 RPS6
RPS7 RPS8 RPS9 RPSA RRAD RRP1B RSL1D1 RTCB RTN4 SACK1A SACS SCD SDC3 SEC23A SELENOT SEMA3C SEMA5A SENP5 SERBP1 SERPINE1 SET SF3B1 SF3B3 SFPQ SFT2D2
SFXN1 SINHCAF SLC16A1 SLC16A3 SLC25A3 SLC25A32 SLC3A2 SLC7A5 SMS SNRPB SPARC SPCS3 SRRT SRSF1 SRSF3 SRSF6 SRSF7 SSR3 STAG2 STARD7 STAT1 STIP1 SYNCRIP SYT14 TAF1D
TAGLN2 TARS1 TBL1XR1 TCP1 TFRC TGFB2 THBS1 TIAL1 TIMM50 TINAGL1 TJP2 TKT TMBIM6 TMED7 TMEM107 TMEM123 TMEM245 TNC TNFRSF10B TNPO1 TOMM20 TOMM70 TOX4 TPI1 TPM1
TPM3 TPT1 TRA2B TRAM1 TRIM28 TRIO TTC39C TTI2 TTYH3 TUBA1B TUBB TUBB4B TWF1 TXN TXNDC5 U2AF2 UAP1 UBA52 UBB UBC UBE2D3 UBE2S UBE3C UBQLN1 UGCG
UHMK1 VCL VCP VDAC1 VIM WDFY1 WDR36 WDR43 WSB2 WWTR1 XPO1 XPO6 XPOT XRCC5 XRCC6 YBX1 YME1L1 YWHAZ ZBTB20 ZC3HAV1 ZNF354B ZNF638
